MGS1345 Murine male age10to12w heart v kidney GSE9954
Mus musculus, Enrichr library SysMyo Muscle Gene Sets

Study: GSE9954
Set type: genes differentially expressed in disease samples or models against controls
Resource: http://sys-myo.rhcloud.com/

Up-regulated or higher (84):
1110002E22Rik 2310002L09Rik Actc1 Actn2 Adprhl1 Ank Ap1s2 Apobec2 Art1 Art3 Asb11 Asb14 Asb2 Asb5 Atp1a2 Cap2 Casq2 Cavin4 Cdh13 Ckm Ckmt2 Cmya5 Coro6 Cox6a2 Cox7a1
Csrp3 Dhrs7c Eef1a2 Eno3 F13a1 Fblim1 Fhl2 Fxyd1 Hjv Hk2 Hopx Hspb6 Hspb7 Hspb8 Itgb1bp2 Klhl41 Ldb3 Lmod2 Lmod3 Lrrc2 Lrrc39 Lrtm1 Mb Mybpc3 Myh6
Myl2 Myl3 Myom2 Myot Myoz2 Nppa Obscn Pcp4l1 Pfkm Pln Popdc3 Pygb Pygm Rbm24 Rgs5 Ryr2 Sgcg Sh3bgr Slc25a4 Smpx Srl Sspn Strip2 Tcap Tecrl
Tmem182 Tmod1 Tnni3 Tnnt2 Trim54 Ttn Txlnb Unc45b Yipf7
